SLFN13
Homo sapiens, CM4AI KOLF21J CRISPRi Gene Perturbation Atlas, Harmonizome

Up-regulated genes (231):
ACSM1, ADAM18, ADAM19, ADAM2, ADGRF1, ADGRL2, ADORA3, AGAP5, ALB, ALX4, AMN, ANGPTL3, ANKRD33, ANKRD63, APOL3, AQP8, ARHGAP29, ARL14EPL, ASB11, ASB8, ASIC3, ASIC4, ATF6, ATP13A5, BCL2A1,
BHLHE41, BTG4, C11orf87, C19orf67, C1orf35, C2CD4B, C5, CA10, CACNG3, CALB1, CAPN9, CARD9, CCDC154, CCDC17, CCDC9B, CD80, CEP20, CFAP97D2, CHCHD4, CIBAR2, CIMAP1D, CIMAP3, CKM, CLRN2, CNGB3,
COL13A1, COL26A1, COPZ2, COX7B2, COXFA4L3, CPNE6, CTDSPL2, DCTN2, DDC, DDX53, DHH, DLX2, DRC2, DRP2, DSTYK, ECHDC3, EEF1B2, EFNA2, EHF, ELAVL4, ERV3-1-ZNF117, ESAM, FAM120A, FAM3D, FAM9B,
FANCE, FBLN7, FBXO39, FCAR, FGF18, FIMP1, FMOD, FOXJ1, GAL3ST2, GBP6, GCKR, GDF10, GNAT3, GNLY, GOLGA8Q, GOLGA8R, GPR75, H2AC4, HAMP, HAO2, HAPLN2, HDGFL3, HEPHL1, HK3, HMX1,
HRG, HTRA2, IGFL2, IL22RA1, INSRR, ISL1, KCMF1, KCNE1, KCNIP3, KCNK4, KCNK9, KCNU1, KDM3B, KISS1, KLLN, LBX2, LCN1, LCN9, LIMS3, LMNTD1, LOC124906010, LRBA, LRCOL1, LY6G6D, LYZL4,
MAJIN, MFAP2, MIOX, MOV10L1, MPL, MROH2B, MUC13, MYH1, MYL4, NEU1, NLRP14, NOTUM, NPFFR1, NR1I3, NTSR2, OCSTAMP, ODF1, OR10G3, OR1B1, OR51B5, OR56A4, ORM1, OTOP3, OTOS, PAGE2B,
PANO1, PAX2, PDF, PF4V1, PIAS1, PIM1, PLA2G4D, PLSCR5, PNLDC1, PNMA6F, PNPLA4, POU3F3, PPP1R14D, PRDM1, PRIM2, PRL, PRR4, PRSS53, PSMC3, PTGDR, PTH1R, PTHLH, QTMAN, RAB44, RAET1E,
RASGRP2, RELL1, RETNLB, RGPD4, RHBDF1, RIMBP2, RTEL1, RTL9, S100A14, SAG, SDSL, SERPINA11, SHE, SKOR2, SLAMF8, SLC15A5, SLC22A11, SLC22A16, SLC26A1, SMIM13, SPATA31A6, SPHKAP, SPINK14, SPINK4, SRPK3,
SSR4, SST, SSTR5, STING1, STMN4, TAS2R19, TEX12, TGM1, THSD1, TIAL1, TICAM2, TMEM100, TMEM179, TMEM217, TMEM276, TMPRSS12, TPTE, TRIM26, TSSK4, TTC27, UMOD, UNC45B, USP19, VCX3A, VSIR,
VWA5B2, WDR97, ZC3H11C, ZNF18, ZNF250, ZNF726
